AB-15-XR48_1uM
Homo sapiens, Harmonizome dataset NIBR DRUG-seq U2OS MoA Box Gene Expression Profiles

Dose=1uM, N-(2-(2-iodo-5-methoxy-1H-indol-3-yl)ethyl)acetamide, MTNR1B agonist;MTNR1A agonist targeting MTNR1A, MTNR1B (Novartis, 115348)

Link: https://pubchem.ncbi.nlm.nih.gov/compound/115348
Set type: drug perturbation
Association: gene-drug perturbation associations by differential expression of gene following drug perturbation
Measurement: gene expression by RNA-seq

Increased expression (1):
RPL7A
